Uterine leiomyoma C0042133 human GSE593 sample 16
Homo sapiens, Enrichr library Disease Perturbations from GEO

Study: GSE593
Set type: genes differentially expressed in disease samples or models against controls
Resource: http://www.ncbi.nlm.nih.gov/geo/

Up-regulated or higher (270):
ACTC1, ACTN4, ADAMTS5, AMIGO2, ANO1, AOPEP, ARHGEF3, ASPN, ATP1B1, ATP5F1A, ATP5F1E, BEX3, BMERB1, BNC2, CA12, CAPN6, CASQ2, CCT3, CCT4, CD24, CDC42EP3, CDH11, CHRDL1, COL16A1, COL1A1,
COL1A2, COL3A1, COL4A1, COL4A2, COL4A5, COL4A6, COL5A1, COL5A2, COL6A3, COLEC12, COPG2IT1, COX6C, COX7C, CRABP2, CRMP1, CTNNB1, CTSK, CXCL14, CYP1B1, DAAM1, DCX, DDX39B, DENND2B, DPYSL3, EDNRA,
EEF1B2, EFNB2, EIF3L, EIF4G2, EMX2, ENAH, EPHX1, FBXL7, FCGBP, FHL2, FILIP1L, FMOD, FN1, FTL, GOLM1, GRIA2, GRP, GSTM1, GSTM2, GSTM3, H2AZ1, H3P6, HADH, HAND2-AS1, HAUS2,
HEPH, HMGB1, HMGN1, HMGN3, HNRNPA1, HNRNPA1P10, HOPX, HSD17B11, HSD17B6, HSPB8, HTR2B, IER3, IGF1, IGF2, IGFBP5, IGLV1-44, IGSF3, ILK, ISOC1, ITGA5, ITGAV, ITM2C, KANK1, KCNMA1, KIF5B,
LAMP5, LAPTM4B, LBH, LBR, LDHB, LEFTY2, LGALS1, LOC100272216, LOC728825, LPP, LUM, MACF1, MAFB, MDH1, ME3, MEA1, MEIS2, MEST, MFAP2, MFAP5, MGP, MICAL2, MIF, MMP11, MMP2,
MORF4L1, MORF4L2, MXRA5, MYL9, MYLK, MZT2A, NACA4P, NAP1L1, NAV2, NBL1, NBPF10, NBPF15, NCAM1, NET1, NOTCH2NLA, NREP, P3H2, PAGE4, PALLD, PARK7, PBX1, PCP4, PDE4C, PDE8B, PDGFC,
PEG3, PFDN5, PIK3R1, PLEKHA5, PLP1, POMP, POSTN, PPIA, PPIB, PPP1R12B, PRDX6, PRL, PRR11, PRSS23, PRUNE2, PTMAP5, PXDN, QARS, RAB31, RAI14, RASL11B, RBPJ, RPL10A, RPL11, RPL12,
RPL13AP6, RPL19, RPL22, RPL23, RPL23A, RPL26, RPL27, RPL27A, RPL28, RPL32, RPL34, RPL36, RPL36A, RPL37, RPL37A, RPL39, RPL4, RPL5, RPL6, RPL9, RPLP0, RPLP1, RPS14P3, RPS15, RPS16,
RPS17, RPS18, RPS19, RPS20, RPS21, RPS23, RPS24, RPS25, RPS26, RPS27, RPS27A, RPS27L, RPS29, RPS3, RPS3A, RPS5, RPS6, RPS7, RPS8, RPS9, RPSA, RTRAF, SDC3, SEC61B, SERPINH1,
SFRP1, SFRP4, SINHCAF, SLC24A3, SLC25A5, SLC38A1, SLC5A3, SMS, SNAI2, SNCAIP, SNRPD2, SOCS2, SOX4, SPOCK1, SPON2, SPOP, SULF1, SUMO2, TACR2, TCEAL1, TCEAL2, TCEAL4, TCEAL9, TES, TGFB1I1,
TGFB3, TGFBI, THBS2, TIMM8B, TMA7, TMEM258, TMSB4X, TNC, TOMM7, TTC3, UBA1, UBA52, UQCR11, UQCRB, UQCRH, UQCRQ, VCAN, WFDC1, ZMAT3, ZNF160

Down-regulated or lower (330):
A2M, ABL1, ABLIM1, ACKR1, ACTA2, ACTB, ACTG1, ACTG2, ADAMTS1, ADD3, ADIRF, AHNAK, AKAP12, ALDH1A1, ALDH2, ALDOA, ANGPTL2, ANXA1, ANXA2, ANXA5, AOC3, APLP2, APOD, APOLD1, APP,
AQP1, ARID5B, ARL6IP5, ARPC1A, ASS1, ATF3, ATP1A1, ATP1B3, ATP6V1G1, B2M, BAG3, BHLHE40, BTG2, C1R, C1S, C3, CADPS2, CALM2, CAMK2N1, CAPNS1, CAV1, CAVIN1, CCL14, CCL2, CCN1,
CCN2, CCNI, CCNL1, CD151, CD59, CD63, CD74, CD81, CD9, CD99, CEBPB, CEBPD, CFL1, CHCHD2, CITED2, CKB, CLEC3B, CLIC1, CLIC4, CLU, CNBP, CNN1, COL6A2, CORO1C, CPA3,
CPE, CRIP2, CRISPLD2, CRYAB, CSRP1, CST3, CSTB, CTNNAL1, CYB5R3, CYBRD1, CYP26A1, DCN, DDX5, DES, DPYSL2, DSTN, DUSP1, EEF1A1, EEF1A1P9, EFEMP1, EGR1, EIF1, EIF4A2, EIF4B, EMCN,
EMP1, EMP3, ENPP2, EPAS1, ETS2, FBLN1, FBLN5, FHL1, FLNA, FLNC, FOS, FOSB, FSTL1, FTH1, FTH1P5, FXYD6, GADD45B, GAPDH, GAS1, GAS6, GEM, GLUL, GNAS, GNG11, GPNMB,
GPX3, GSN, H3-3B, HBA1, HBB, HLA-B, HLA-DRA, HLA-DRB1, HLA-DRB3, HLA-DRB5, HLA-E, HLA-G, HLA-J, HNRNPA2B1, HSP90AB1, HSPA1A, HSPA1B, HSPB1, HSPB6, ID1, ID3, IER2, IFI27, IFITM1, IFITM2,
IFITM3, IGFBP4, IGFBP6, IGFBP7, ITM2B, JUN, JUNB, JUND, KCNMB1, KLF2, KLF4, KLF6, KRT18, KRT19, LAMP1, LAPTM4A, LDB2, LDHA, LGALS3, LGALS3BP, LHFPL6, LIMA1, LMBRD1, LMCD1, LMNA,
LMOD1, LRP10, MAFF, MAOB, MATN2, MCAM, MCL1, MFGE8, MMP26, MSRB1, MSX1, MT1E, MT1F, MT1G, MT1X, MT2A, MTCH1, MXRA7, MYC, MYH9, NDRG1, NEAT1, NFIL3, NFKBIA, NOP53,
NPDC1, NPTN, NR2F2, NR4A1, ODC1, PABPC1, PACSIN2, PAPSS1, PCBP1, PCOLCE, PDLIM1, PDLIM3, PEA15, PECAM1, PFN1, PKD2, PLCL1, PLN, PLP2, PLPP1, PLPP3, PLVAP, PMP22, PODXL, POLR2J,
POLR2J2, PPP2CB, PRKAR1A, PSAP, PSME1, PTGDS, PTTG1IP, RAC1, RAMP1, RAP2C, RASA4, RASA4CP, RBP1, RGCC, RGS2, RHOA, RHOB, RNASE1, RNH1, RPL18AP3, RPL41, RPS15A, RPS2, RTL8C, RTN3,
RTN4, S100A10, S100A4, S100A6, SAT1, SCGB1D2, SCGB2A1, SDC4, SDCBP, SELENOP, SEPTIN9, SERINC1, SERPINE1, SERPINF1, SERPING1, SGK1, SIK1, SLC25A3, SLC2A14, SLC2A3, SLC38A2, SLC39A14, SLCO2A1, SPRY1, SPTBN1,
SQOR, SRGN, SRPX, SRSF5, ST13, STK26, SYPL1, TAGLN, TAGLN2, TGFBR2, TIMP1, TIMP3, TIPARP, TM4SF1, TMBIM6, TMEM123, TMEM158, TMEM43, TMEM47, TMEM59, TMSB10, TNFRSF12A, TNFRSF1A, TNS1, TNS2,
TNXA, TPM1, TPM2, TPSAB1, TPSB2, TRIB1, TSC22D1, TSC22D3, TUBA1B, TUBA1C, TUBB3, TUBB4B, TUBB6, TXNIP, TXNRD1, UBC, UBE2D3, UGP2, VCL, VEGFA, VIM, VWF, WDR1, WFS1, YBX1,
YWHAZ, ZBTB16, ZFP36, ZFP36L2, ZFPM2
